# Medroxyprogesterone acetate_HT-29

Organism: Homo sapiens
Source: Harmonizome dataset Tahoe Therapeutics Tahoe 100M Perturbation Atlas
Set type: drug perturbation
Association: gene-drug perturbation associations by differential expression of gene following drug perturbation
Measurement: gene expression by RNA-seq

Medroxyprogesterone acetate perturbation in HT-29 cell line (Tahoe Therapeutics)

Increased expression (100):
- EEF1G (eukaryotic translation elongation factor 1 gamma)
- POTEF (POTE ankyrin domain family member F)
- SLC2A1 (solute carrier family 2 member 1)
- FTH1 (ferritin heavy chain 1)
- BCL2L1 (BCL2 like 1)
- FAT1 (FAT atypical cadherin 1)
- MAL2 (mal, T cell differentiation protein 2)
- SERPINA1 (serpin family A member 1)
- AGRN (agrin)
- CCNL1 (cyclin L1)
- EEF2 (eukaryotic translation elongation factor 2)
- ITPKC (inositol-trisphosphate 3-kinase C)
- ZFP36 (ZFP36 zinc finger CCCH-type)
- CLDN4 (claudin 4)
- FOSB (FosB proto-oncogene, AP-1 transcription factor subunit)
- ST3GAL1 (ST3 beta-galactoside alpha-2,3-sialyltransferase 1)
- ROCK2 (Rho associated coiled-coil containing protein kinase 2)
- PKM (pyruvate kinase M1/2)
- STK24 (serine/threonine kinase 24)
- GSE1 (Gse1 coiled-coil protein)
- SPRED2 (sprouty related EVH1 domain containing 2)
- HMGA1 (high mobility group AT-hook 1)
- TNS4 (tensin 4)
- FLNA (filamin A)
- WWC1 (WW and C2 domain containing 1)
- TBL1XR1 (TBL1X/Y related 1)
- MSN (moesin)
- KLF10 (KLF transcription factor 10)
- NTN4 (netrin 4)
- LAMA5 (laminin subunit alpha 5)
- PABPC1 (poly(A) binding protein cytoplasmic 1)
- MYH9 (myosin heavy chain 9)
- IGF2BP2 (insulin like growth factor 2 mRNA binding protein 2)
- ARHGAP42 (Rho GTPase activating protein 42)
- FLNB (filamin B)
- MYADM (myeloid associated differentiation marker)
- RPL23 (ribosomal protein L23)
- ZNF207 (zinc finger protein 207)
- ARHGAP23 (Rho GTPase activating protein 23)
- LATS2 (large tumor suppressor kinase 2)
- CREB3L1 (cAMP responsive element binding protein 3 like 1)
- ELF3 (E74 like ETS transcription factor 3)
- LRCH1 (leucine rich repeats and calponin homology domain containing 1)
- MBNL1 (muscleblind like splicing regulator 1)
- FOXO1 (forkhead box O1)
- TJP2 (tight junction protein 2)
- ITGB4 (integrin subunit beta 4)
- NCOR2 (nuclear receptor corepressor 2)
- PTPN12 (protein tyrosine phosphatase non-receptor type 12)
- JUP (junction plakoglobin)
- SFTPA2 (surfactant protein A2)
- RBM47 (RNA binding motif protein 47)
- FNBP4 (formin binding protein 4)
- PICALM (phosphatidylinositol binding clathrin assembly protein)
- HIVEP2 (HIVEP zinc finger 2)
- ASAP2 (ArfGAP with SH3 domain, ankyrin repeat and PH domain 2)
- BCL3 (BCL3 transcription coactivator)
- CLIC5 (CLIC family member 5)
- MYC (MYC proto-oncogene, bHLH transcription factor)
- PELI1 (pellino E3 ubiquitin protein ligase 1)
- LMO7 (LIM domain 7)
- ANXA11 (annexin A11)
- TRAPPC9 (trafficking protein particle complex subunit 9)
- KMT2D (lysine methyltransferase 2D)
- RHPN2 (rhophilin Rho GTPase binding protein 2)
- SFPQ (splicing factor proline and glutamine rich)
- LENG8 (leukocyte receptor cluster member 8)
- LRATD2 (LRAT domain containing 2)
- NCEH1 (neutral cholesterol ester hydrolase 1)
- LCOR (ligand dependent nuclear receptor corepressor)
- PDZD8 (PDZ domain containing 8)
- SCNN1A (sodium channel epithelial 1 subunit alpha)
- ST14 (ST14 transmembrane serine protease matriptase)
- PDLIM5 (PDZ and LIM domain 5)
- ARGLU1 (arginine and glutamate rich 1)
- EGR1 (early growth response 1)
- BRD2 (bromodomain containing 2)
- RPS26 (ribosomal protein S26)
- B2M (beta-2-microglobulin)
- PPL (periplakin)
- ITPR3 (inositol 1,4,5-trisphosphate receptor type 3)
- ACTR3 (actin related protein 3)
- ADGRG6 (adhesion G protein-coupled receptor G6)
- SMAD3 (SMAD family member 3)
- PHC3 (polyhomeotic homolog 3)
- WNK1 (WNK lysine deficient protein kinase 1)
- DNM2 (dynamin 2)
- ERBIN (erbb2 interacting protein)
- MUC13 (mucin 13, cell surface associated)
- GANAB (glucosidase II alpha subunit)
- C1D (C1D nuclear receptor corepressor)
- EPHA2 (EPH receptor A2)
- PFN1 (profilin 1)
- LUC7L3 (LUC7 like 3 pre-mRNA splicing factor)
- HNRNPA1 (heterogeneous nuclear ribonucleoprotein A1)
- TBC1D5 (TBC1 domain family member 5)
- YAP1 (Yes1 associated transcriptional regulator)
- CNOT3 (CCR4-NOT transcription complex subunit 3)
- SERPINB1 (serpin family B member 1)
- RNASEH2A (ribonuclease H2 subunit A)

Decreased expression (100):
- MYH14 (myosin heavy chain 14)
- TPT1 (tumor protein, translationally-controlled 1)
- PTMA (prothymosin alpha)
- HSPA5 (heat shock protein family A (Hsp70) member 5)
- HSP90B1 (heat shock protein 90 beta family member 1)
- AHNAK (AHNAK nucleoprotein)
- ATP1B1 (ATPase Na+/K+ transporting subunit beta 1)
- ERRFI1 (ERBB receptor feedback inhibitor 1)
- FRY (FRY microtubule binding protein)
- SLC45A4 (solute carrier family 45 member 4)
- KRT20 (keratin 20)
- TMSB10 (thymosin beta 10)
- FTL (ferritin light chain)
- LAMA4 (laminin subunit alpha 4)
- GFPT1 (glutamine--fructose-6-phosphate transaminase 1)
- EXT1 (exostosin glycosyltransferase 1)
- GCNT3 (glucosaminyl (N-acetyl) transferase 3, mucin type)
- INTS6 (integrator complex subunit 6)
- AGAP1 (ArfGAP with GTPase domain, ankyrin repeat and PH domain 1)
- SQSTM1 (sequestosome 1)
- AGR2 (anterior gradient 2, protein disulphide isomerase family member)
- FNDC3B (fibronectin type III domain containing 3B)
- MMP7 (matrix metallopeptidase 7)
- CANX (calnexin)
- RPS24 (ribosomal protein S24)
- PRELID2 (PRELI domain containing 2)
- ERN1 (endoplasmic reticulum to nucleus signaling 1)
- GARS1 (glycyl-tRNA synthetase 1)
- ACTN4 (actinin alpha 4)
- RTN3 (reticulon 3)
- ASPH (aspartate beta-hydroxylase)
- RAD21 (RAD21 cohesin complex component)
- ZSWIM6 (zinc finger SWIM-type containing 6)
- LYZ (lysozyme)
- CYP3A5 (cytochrome P450 family 3 subfamily A member 5)
- GMDS (GDP-mannose 4,6-dehydratase)
- POF1B (POF1B actin binding protein)
- HDLBP (high density lipoprotein binding protein)
- GOLGB1 (golgin B1)
- KDM3A (lysine demethylase 3A)
- DNAJC3 (DnaJ heat shock protein family (Hsp40) member C3)
- SCD (stearoyl-CoA desaturase)
- ANXA2 (annexin A2)
- NDRG1 (N-myc downstream regulated 1)
- CTNNA1 (catenin alpha 1)
- PLOD2 (procollagen-lysine,2-oxoglutarate 5-dioxygenase 2)
- DIAPH2 (diaphanous related formin 2)
- TNFRSF21 (TNF receptor superfamily member 21)
- ARL6IP1 (ARL6 interacting reticulophagy regulator 1)
- TES (testin LIM domain protein)
- CD55 (CD55 molecule (Cromer blood group))
- KLF5 (KLF transcription factor 5)
- ARHGAP32 (Rho GTPase activating protein 32)
- PATJ (PATJ crumbs cell polarity complex component)
- RPS3 (ribosomal protein S3)
- ADARB1 (adenosine deaminase RNA specific B1)
- HM13 (histocompatibility minor 13)
- SNTB1 (syntrophin beta 1)
- SDC4 (syndecan 4)
- ATXN1 (ataxin 1)
- MAML3 (mastermind like transcriptional coactivator 3)
- ZBTB20 (zinc finger and BTB domain containing 20)
- PDIA4 (protein disulfide isomerase family A member 4)
- SEMA4B (semaphorin 4B)
- NPM1 (nucleophosmin 1)
- IARS1 (isoleucyl-tRNA synthetase 1)
- RABGEF1 (RAB guanine nucleotide exchange factor 1)
- SEC31A (SEC31 homolog A, COPII component)
- GNGT1 (G protein subunit gamma transducin 1)
- RPS8 (ribosomal protein S8)
- HSP90AB1 (heat shock protein 90 alpha family class B member 1)
- SLC7A11 (solute carrier family 7 member 11)
- TUFT1 (tuftelin 1)
- CCSER1 (coiled-coil serine rich protein 1)
- FOXO3 (forkhead box O3)
- RPL34 (ribosomal protein L34)
- SAMD12 (sterile alpha motif domain containing 12)
- HNRNPA2B1 (heterogeneous nuclear ribonucleoprotein A2/B1)
- EZR (ezrin)
- S100A10 (S100 calcium binding protein A10)
- ERO1A (endoplasmic reticulum oxidoreductase 1 alpha)
- RRBP1 (ribosome binding protein 1)
- LARP1B (La ribonucleoprotein 1B)
- PTPRK (protein tyrosine phosphatase receptor type K)
- ZMYND8 (zinc finger MYND-type containing 8)
- SLC38A1 (solute carrier family 38 member 1)
- MKNK2 (MAPK interacting serine/threonine kinase 2)
- GOLGA4 (golgin A4)
- ASNS (asparagine synthetase (glutamine-hydrolyzing))
- TMTC2 (transmembrane O-mannosyltransferase targeting cadherins 2)
- RPS27A (ribosomal protein S27a)
- TAS2R14 (taste 2 receptor member 14)
- RAB1A (RAB1A, member RAS oncogene family)
- SNX14 (sorting nexin 14)
- EIF4G3 (eukaryotic translation initiation factor 4 gamma 3)
- ANKRD11 (ankyrin repeat domain 11)
- EIF1 (eukaryotic translation initiation factor 1)
- EPCAM (epithelial cell adhesion molecule)
- CD2AP (CD2 associated protein)
- P4HA1 (prolyl 4-hydroxylase subunit alpha 1)
